Organism: Homo sapiens
Source: CM4AI KOLF21J CRISPRi Gene Perturbation Atlas, Harmonizome

Up-regulated genes (202):
SNRPD3 ANGPTL5 CREBBP PTPRQ NPIPB7 SPDYE2 ULBP1 ZBTB16 FOSB RBM10 CRX RNF31 MS4A15 PXT1 DEFB1 ZNF484 DUSP7 HUS1B SPEM2 ACAA2 ZNF467 EGFLAM TNIP3 CELF6 DGAT2L6
ANKRD53 NPAP1 C20orf144 IFITM2 TRNT1 CLPX TRERF1 CCDC38 NIPSNAP3B WNT9B CYBB GJB4 FPR3 H2BW1 CIMAP1B HKDC1 SPEM1 DNAI2 GOLGA6L4 IZUMO4 TRIT1 HSD17B3 RDH12 AIPL1 BCOR
MMP24OS PDCD1LG2 HP PPP1R42 RMDN3 SLC5A9 KLKB1 SMIM5 FAM131C SAMD10 C8orf48 FSHR HDAC2 FAM216B APBB2 ARMC6 TBC1D15 APOA1 MAL PTGS2 DAND5 ACSBG2 PARPBP HAND1 TRIM50
CLEC14A C16orf54 APLNR GABRA1 NDRG2 ITGAM ITIH2 CFAP107 MUC16 CDSN NSUN6 IL26 VAMP1 SPMIP9 SPMIP11 GP2 AVPR1B ZNF277 SLC7A8 GNG5B NSG2 GALNTL5 SH2D4B ZNF320 P2RY8
IGFL3 JRK CLDN2 TNNI2 PDE1B FRAT1 ACOT4 HDAC6 CST7 SLC25A20 GRM6 SLBP KIF18A RABGAP1L DIPK1C LAMB3 LRRC74A ODF4 CARD9 IL17REL DCXR GPAT2 PDE6B LTB GOLGA6L7
NACC1 SERPINB5 CELA3A ZNF471 FNBP1L ZNF419 NPR3 TMPRSS7 OR3A2 KLHL2 ASTL FAM209B ZACN KCNE1 CDK9 DYNLT4 DEFB109B STARD6 ZNF525 ARMC9 SELPLG SLFN12L OR8H1 CYP2C19 PARN
CSRNP1 LOXL3 PROX2 TMEM200B EPN3 ERVV-2 BNC1 CAPN15 LRRC43 LMO3 RAB11FIP2 ASIC3 VWA3B SIDT1 SLC35G6 KLK7 NFX1 LPA OXT DLX2 PRR29 AFG1L GPD1 PITX3 BTRC
NPC1L1 SH2D6 OLFML1 ARMCX5-GPRASP2 RAB36 EPHB3 ERVW-1 MYL9 ACO2 CARNS1 CCDC195 HNRNPC RSAD2 METTL6 TMC2 HSPA12A TH TMPRSS12 MKI67 PFN4 FEZF1 PPEF2 LRRC24 CLASRP DIRAS3
SLC22A25 RNASEL

Silenced gene: ETV6
